# ZC3H12B

Organism: Homo sapiens
Source: CM4AI KOLF21J CRISPRi Gene Perturbation Atlas, Harmonizome

Up-regulated genes (222):
ACE2, ACP4, ADGRE3, AGAP2, AGBL4, AJM1, ANKRD65, AOC1, APPBP2, ARHGAP40, ASTL, AXL, BAG2, BAIAP2, BAIAP2L2, BARX2, BCAM, BCL2L11, BIRC3, BLK, C13orf46, C1orf146, C20orf202, CACFD1, CASP8AP2,
CCDC196, CCDC197, CCDC198, CCDC78, CCN3, CCNI2, CCR8, CD19, CD27, CD5, CDH10, CDIN1, CFHR3, CHST5, CIDEC, CLDN2, CLEC17A, CLEC19A, CNGB1, COX7A1, CPLX4, CRYBB3, CSF1R, CYBRD1, CYLC1,
DCTPP1, DDC, DEPP1, DERA, DHRS9, DHX16, DIO1, DLX3, DMRT1, DOC2B, DOK2, DRC11, DRD4, EMCN, ESYT2, F2, FAM163A, FAM180A, FAM221B, FAM240C, FBLN7, FCAR, FCGR2B, FCMR, FGF17,
FOXK2, FRRS1L, GALNT15, GALNTL5, GBP3, GGN, GLI3, GLRA3, GNG13, GNG8, GPBAR1, GPC5, GPD1, GPRC6A, H1-1, H2BC12, H2BC7, HAMP, HNRNPM, HPCAL4, IHO1, IL19, IL1R1, IL22RA1, IL27,
IMP4, IMPG2, IRAK4, IRF8, ITGAM, KCNJ5, KCNK4, KCNRG, KHDC1L, KLK11, KLK12, LCE1F, LEKR1, LGALS14, LINC02798, LMO2, LOC124905976, LOC128125822, LONRF2, LOXHD1, LRRC70, MAMDC4, MAMLD1, MCU, MEIG1,
MPG, MR1, MS4A7, MSANTD5, MT1M, MYADML2, NCBP2AS2, NPIPA9, NR1I3, NT5C1A, NT5C1B, NUTM2F, OR1L6, OR2B6, OR3A1, OR52A5, OR56A3, PALMD, PAX3, PDE6D, PEA15, PGC, PITX1, PLA1A, PLEKHG7,
PLEKHN1, PPFIBP1, PPP1R21, PPP1R26, PRDM16, PRELP, PRG2, PROKR2, PRR14, PRR23A, PSKH2, PTMS, PYDC1, RASD1, RASGRF1, REN, RETNLB, RNF128, RPEL1, RS1, RSPH10B, SARNP, SHISA8, SKOR2, SLC34A1,
SLC6A19, SLC6A20, SNURF, SP5, SPATS1, SPDEF, SPINK14, SPMIP10, SPRN, SQOR, SSTR3, STPG3, STRIP1, SULT6B1, SYNE3, TAF1D, TAS2R31, TBX1, TDRD9, TERB1, TFPI2, TMEM52B, TMPRSS11A, TPD52L1, TRAPPC6A,
TRIM31, TSGA13, TTC22, TTR, UBE2U, UNC13A, VAX2, VSX2, WDR81, WNT11, ZAP70, ZC3H11B, ZC3H11D, ZNF155, ZNF208, ZNF337, ZNF383, ZNF429, ZNF44, ZNF467, ZSCAN2, ZSCAN4
